# CPC019 A375 6H-BRD-K71303366-10.0

Organism: Homo sapiens
Source: Enrichr library LINCS L1000 Chem Pert
Set type: genes differentially expressed after treatment with a drug or compound
Resource: https://clue.io/

Up-regulated or higher (55):
- JMJD7 (jumonji domain containing 7)
- ST3GAL6 (ST3 beta-galactoside alpha-2,3-sialyltransferase 6)
- SHC1 (SHC adaptor protein 1)
- CALM1 (calmodulin 1)
- CHRNG (cholinergic receptor nicotinic gamma subunit)
- CD8B (CD8 subunit beta)
- CYLD (CYLD lysine 63 deubiquitinase)
- CAPRIN1 (cell cycle associated protein 1)
- BZW1 (basic leucine zipper and W2 domains 1)
- CALHM2 (calcium homeostasis modulator family member 2)
- SKP1 (S-phase kinase associated protein 1)
- GYS1 (glycogen synthase 1)
- AURKA (aurora kinase A)
- CRYGB (crystallin gamma B)
- CRYGA (crystallin gamma A)
- ITGB3 (integrin subunit beta 3)
- OAT (ornithine aminotransferase)
- REX1BD (required for excision 1-B domain containing)
- PNLIPRP2 (pancreatic lipase related protein 2 (gene/pseudogene))
- CACYBP (calcyclin binding protein)
- NOP14-AS1 (NOP14 antisense RNA 1)
- CFLAR (CASP8 and FADD like apoptosis regulator)
- NPBWR2 (neuropeptides B and W receptor 2)
- ZNF407 (zinc finger protein 407)
- ARFGAP1 (ARF GTPase activating protein 1)
- CCL5 (C-C motif chemokine ligand 5)
- AGPAT1 (1-acylglycerol-3-phosphate O-acyltransferase 1)
- PMPCA (peptidase, mitochondrial processing subunit alpha)
- COPZ2 (coat protein complex I subunit zeta 2)
- CHMP3 (charged multivesicular body protein 3)
- CASKIN2 (CASK interacting protein 2)
- MARS1 (methionyl-tRNA synthetase 1)
- BRD3OS (BRD3 opposite strand)
- PMP22 (peripheral myelin protein 22)
- EHMT1 (euchromatic histone lysine methyltransferase 1)
- NR2F6 (nuclear receptor subfamily 2 group F member 6)
- CHAC1 (ChaC glutathione specific gamma-glutamylcyclotransferase 1)
- FSD1 (fibronectin type III and SPRY domain containing 1)
- ABCB6 (ATP binding cassette subfamily B member 6 (LAN blood group))
- CLCA2 (chloride channel accessory 2)
- IDS (iduronate 2-sulfatase)
- ATP6V0C (ATPase H+ transporting V0 subunit c)
- NPHP4 (nephrocystin 4)
- OLFML2B (olfactomedin like 2B)
- LAMP2 (lysosome associated membrane protein 2)
- CENPN (centromere protein N)
- AKAP13 (A-kinase anchoring protein 13)
- ANKRA2 (ankyrin repeat family A member 2)
- HAVCR1 (hepatitis A virus cellular receptor 1)
- DDR2 (discoidin domain receptor tyrosine kinase 2)
- DBH (dopamine beta-hydroxylase)
- H2BC8 (H2B clustered histone 8)
- CAPN10 (calpain 10)
- CANX (calnexin)
- DNAH3 (dynein axonemal heavy chain 3)

Down-regulated or lower (18):
API5, ARHGAP15, CASQ2, CCNH, CHD3, CUL9, DDX4, FOXG1, HAX1, HTR2C, HTR3A, IQCH, KCNA2, RETREG2, RFX5, RIPOR1, STAT3, TBPL1
